Set: SOX2_Deficiency_GDS4853_321_human_AZ-521 gastric cancer (GC) cell line - 18 Hours
Species: Homo sapiens
Database: Harmonizome dataset GEO Signatures of Differentially Expressed Genes for Gene Perturbations
Study: GDS4853
Link: http://www.ncbi.nlm.nih.gov/geo/query/acc.cgi?acc=GDS4853
Set type: gene perturbation
Association: gene-gene associations by differential expression of gene A following perturbation of gene B
Measurement: gene expression by microarray

Increased expression (243):
ACOT4, ACTRT3, AHNAK2, ALDH3A2, ANKZF1, ANXA6, APBB2, ARHGAP12, ARHGAP31, ASXL2, ATP1A3, B3GAT3, BICRA, BMS1, BTK, CA11, CAPS, CCDC137, CCDC88B, CCNQ, CD68, CDCA7, CDKN1A, CEACAM7, CEP72,
CHDH, CHSY1, CLSTN2, COPS2, COQ10A, CORO1A, CPPED1, CPXM2, CRABP2, CST1, CUX1, CUZD1, CXCR4, CYP24A1, DBF4, DCAF4L1, DCLK3, DDIT3, DDX25, DKK4, DLX2, DMAC2, DNAJA2, DNMT1, DUSP1,
EEIG2, EHMT1, ELAVL3, ELL3, EPB41, EPHX1, ERCC1, FAM220A, FAM24B, FARS2, FBXL20, FCGRT, FCN3, FLJ44635, FNDC1, FSTL3, GABPA, GCKR, GCNT4, GDF15, GNMT, GORAB, GRIK1-AS1, GRIK3, HES1,
HMOX1, HNRNPD, HOXA2, HOXB3, HOXB6, HSPBAP1, ID2, IER3, IFFO2, IFI30, IFITM1, IFITM2, IFNAR1, IHO1, IL27, INTS1, IRAK4, KCMF1, KLHL24, KRT39, KRTAP5-8, LCA5, LCE2B, LDHA, LEF1,
LIM2, LIN54, LINC00216, LINC00602, LRCH2, LRRC37A11P, LRRC4B, LRRC66, LYLDT1, MAGEC1, MARCHF3, MAX, MC1R, MET, MICA, MICB, MIMS1, MIR24-2, MIR26B, MIRLET7I, MKNK2, MLANA, MLLT11, MSL3B, MT2A,
MTUS2, MYBPH, MYH15, NBR1, NCOR1P1, NEU1, NIFK, NR2E1, NR2E3, NSG1, NSMF, NSRP1, OAS3, ODF1, OLA1, OR12D3, OR13C5, OR2AK2, OR2C1, OR52I2, OR52K1, OR7C2, OR7G2, OSGIN1, OSTM1,
PARP2, PDCD4, PKN3, PLA2G10, PLEKHO1, PPM1D, PSMD4, PSME4, PTPN12, PTPRS, RAC3, RAPGEFL1, RBBP8NL, RCOR2, RGL2, RHOF, RNF168, RNF180, RNF215, RNU5B-1, RNU6ATAC, RPGRIP1L, RPL23AP53, RPS14, RPS6KB1,
RTN2, SACK1B, SAT1, SBNO1, SCART1, SEC24D, SEMA4G, SEPT5-GP1BB, SERPINB8, SFN, SLC17A7, SLC25A21, SLC2A1, SLC2A2, SLC4A8, SLC68A1, SMIM12, SMIM5, SMTN, SND1, SNORD115-44, SOX18, SPAG9, SRSF10, STAG1,
SURF4, SUSD2, SYT11, TBXA2R, TCERG1, TEAD1, TENT5B, TGM2, TGM5, TLCD3B, TMEM191A, TMT1B, TNFAIP6, TNPO1, TP53TG1, TRIM31, TRIML2, TTLL1, UBE2C, UGT2B4, USO1, USP15, USP26, VASP, WASHC4,
XCL2, XPNPEP3, ZBTB34, ZFP14, ZNF114, ZNF143, ZNF212, ZNF230, ZNF28, ZNF443, ZNF487, ZNF598, ZNF615, ZNF737, ZNF770, ZNF84, ZNF879, ZP3

Decreased expression (238):
CHIT1, PDE5A, DUSP6, SPAST, GSTA4, EXT2, SLC16A14, JARID2, TMPRSS6, TNKS, PIGS, S100P, TSPAN13, FLJ46365, CDKN1C, MPO, CCL22, SLFN11, ARFGEF1, TCEANC2, NUAK1, SYAP1, KDM5C, SMCO2, BCORP1,
GXYLT2, RABEP2, HOXA10, RPS7, CDH2, EGFR, PPM1B, CALHM5, ADAM29, MYCNOS, CHAF1A, ISL1, MICOS10, ZNF860, ZNF629, YAE1, SEMA3A, ARMCX6, DUSP19, FANCC, OSR2, RELT, CA8, FLJ45950, EXPH5,
ABCF3, PCDHB2, CEMIP2, NKX2-6, MCF2, KIT, MIR365A, TMCC3, OR52A1, H2BC6, MIR34A, SH2D3C, MRFAP1L1, THBS1, RPS4Y1, TMEM229B, GAST, ADAM21, FGF10, SNRNP40, TREML3P, MIR192, KCNE1, MIR31, INTU,
KARS1, DLGAP1-AS1, KIF27, ZSCAN16, EVI2B, NKAPL, TRIM54, IFIH1, OR1D5, RAB24, RBFOX2, TMEM184C, HDAC9, DLK1, EDNRA, PUS10, OTOA, ARHGAP24, XPNPEP2, USP24, DUS3L, CSMD2, KRTAP20-1, TRAF2, ATP1B2,
GNPDA2, BTD, PTBP2, RLN2, FLJ38576, EEF1A1, SLC26A9, H4C15, AGR2, OR14J1, CASP6, RBM41, ARNT, RERE, LPO, PARP16, SRRT, FGF5, ZNF319, DTNBP1, ZDHHC9, EPHA7, ANAPC5, EREG, MICU3,
ZNF595, PSMB5, DNMBP, CHRDL1, GAFA2, TP53I13, TP63, CBR4, JAG1, RNF157, SLFN12L, MATN2, OR10G7, COL3A1, FAM169BP, ADAMTS18, MMP10, MIR19B2, LOC100288208, CENPI, TGM1, FLJ16171, CDH22, XRCC4, LGR4,
NOS1AP, RBMS3, MIR106A, LCE2C, OGFRL1, TOM1, SMU1, PEBP1, DLG2, GMDS, PLEKHF2, TEKT5, FRMD5, CYP2F1, HLCS, TMEM131L, AXL, CD177, HSPA13, ZNRF2P1, CCDC7, COQ8B, INSYN1, AP3D1, MANBA,
PMAIP1, RIN1, MCTP1, CYB5R1, H4C14, OSMR, MTG2, OSGEPL1, TMC1, HK2, SLC39A10, PRKAA1, CALR3, GOLPH3L, NSUN6, SPRR2G, POLB, PLEKHH1, GJA1, ITGB3BP, OR3A2, EGR1, TNFAIP3, TP53INP1, ZNF397,
MYO10, WDR44, PEX3, MLIP, RBMY2EP, DACT3, PLA2G2E, RAB27B, DUSP16, GNPTG, RIGI, DDX55, TTC23, FBN2, BIRC3, BBS4, PCDH18, APLF, SOX2, FGD3, ST8SIA6, FER, ETV4, PRMT6, COL5A2,
TFDP2, LPAR6, MAP4, SPATA19, ERAP2, FLJ44896, KLRC4-KLRK1, ZNF343, COQ3, HLA-DQA1, BRD9, RGS13, UGP2
